Organism: Homo sapiens
Source: Enrichr library LINCS L1000 Chem Pert
Set type: genes differentially expressed after treatment with a drug or compound
Resource: https://clue.io/

Up-regulated or higher (12):
- ARRB2 (arrestin beta 2)
- ATXN7L1 (ataxin 7 like 1)
- CIB2 (calcium and integrin binding family member 2)
- CLINT1 (clathrin interactor 1)
- CRLF2 (cytokine receptor like factor 2)
- CROCC (ciliary rootlet coiled-coil, rootletin)
- DOK4 (docking protein 4)
- FMO2 (flavin containing dimethylaniline monoxygenase 2)
- GYG2 (glycogenin 2)
- JADE2 (jade family PHD finger 2)
- REX1BD (required for excision 1-B domain containing)
- SBSPON (somatomedin B and thrombospondin type 1 domain containing)

Down-regulated or lower (14):
- ADAM17 (ADAM metallopeptidase domain 17)
- ARSD (arylsulfatase D)
- ATP6V0E1 (ATPase H+ transporting V0 subunit e1)
- CYLC1 (cylicin 1)
- EPS15 (epidermal growth factor receptor pathway substrate 15)
- GNAT1 (G protein subunit alpha transducin 1)
- MAP1A (microtubule associated protein 1A)
- NCK1 (NCK adaptor protein 1)
- NPAS2 (neuronal PAS domain protein 2)
- P2RY2 (purinergic receptor P2Y2)
- PDLIM4 (PDZ and LIM domain 4)
- RFC2 (replication factor C subunit 2)
- TAF6 (TATA-box binding protein associated factor 6)
- TAPBPL (TAP binding protein like)

Gene list: CPC001 VCAP 24H-l-689,560-10.0
